Organism: Homo sapiens
Source: Harmonizome dataset LINCS L1000 CMAP Chemical Perturbation Consensus Signatures
Set type: small molecule perturbation
Association: gene-small molecule associations by differential expression of gene following small molecule perturbation
Measurement: gene expression by L1000 assay

Increased expression (241):
CSK, ARID5A, MT1X, ENTPD6, ERI3, DMRT1, SASH3, DEDD, PYGB, GCAT, PDSS2, SRPRB, RHBDD3, TBL2, THOC5, GATD3, MAPK1IP1L, SPI1, MAZ, TTC19, MAPKAPK3, PLIN1, STAG3, CDH18, VPS37B,
GRK6, SFXN1, DECR1, ZNF669, G0S2, DHPS, TMPRSS2, NOC4L, RPGRIP1, LSP1, CIRBP, MYT1, DCAF15, SMG6, FAHD2A, YBX2, ADIPOQ, CTSW, AKIRIN1, PVR, BRD9, NFIB, ACTMAP, SH3GL1, PPIP5K1,
ADAM17, CYP2A13, TRABD, AP5S1, BCAS3, CNTN1, DOCK3, ERAL1, CNNM3, CSPG5, SBF1, DENR, ETFB, GAS2L1, KRT8, OXCT2, SURF1, GMNN, NFYC, ADGRE2, TMEM184C, FPGS, ANAPC2, BCL7A, SURF2,
ACSL1, DRG2, SMARCB1, ATP2B2, MAB21L1, BIRC5, SPATA6, SLC1A7, MYBPC3, FUT6, TRAPPC8, DDX4, YJU2B, KLHDC8A, TTC38, NEFH, TIMP4, DNAJB12, H2AC25, TAX1BP3, NRXN2, CIDEC, COPE, TNP1, SPOCK1,
FURIN, PDLIM7, TIMP2, RNFT2, DDRGK1, SHC3, SLC4A7, VPS4A, B4GAT1, GSTM2, GGT1, MYBL2, TERT, LEFTY1, NF2, CENPT, SRSF6, LIMD2, MT1HL1, GSTM1, PPP1R17, WDR6, CLIP2, TNFRSF9, OPRPN,
LRRC40, TMEM214, GET3, TRIP10, SFPQ, PIM1, PINLYP, COX5A, PCIF1, MDH2, HPRT1, BLTP2, ABHD14A, R3HDM4, CSNK1D, GTF2F1, JPT1, MTCH2, GID4, ZMAT5, PLA2G2D, KCNK10, PPP6R2, SNRNP35, SLC67A1,
MGAT1, CAPN5, ASCC2, PRL, TNXB, CNN2, CAMSAP2, ERCC1, ZBTB48, COL4A4, PDXK, REG1B, SMARCD3, PIN1, ANKEF1, AGBL5, GRM1, ZSCAN12, CBX8, PIP5K1A, PATZ1, SGSM2, EIF4E, CXCL3, AOC3,
PHF7, GTPBP8, LAMA2, VAX2, SF3A2, IDUA, EMC9, PKN1, TKFC, NDUFB2-AS1, IZUMO4, SLCO4A1, TPI1, SIKE1, ITPK1, SYT17, BCL2L1, OPLAH, TAGLN, SARS2, HGH1, MISP, PES1, ACHE, SOCS3,
NAA50, PITPNB, ATP9A, EEF1D, PIWIL2, CA5BP1, FERMT2, TIMM9, TBCD, AQP7, FKBP8, GRTP1, POU3F2, GEMIN8, APMAP, SMG7, MT1H, MUC3A, ZYX, RECQL5, TSNAX, XAB2, ZMPSTE24, MARCKSL1, HESX1,
MTMR9, FAAP24, NECAB3, SNCB, C1orf56, CD7, SOCS7, PMS2P5, TOE1, TTLL3, CCT8L2, GSTT1, KLK2, MIR124-1HG, LZTS3, FGF12

Decreased expression (225):
CDK2, UBE2A, DUSP11, MTO1, LGR5, KRCC1, PER3, PAPSS1, NCK1, TRIP11, SEPTIN2, RTCA, DCTD, STAM, DHX57, ATP2C1, ITPRID2, MELK, AP3B1, SCP2, TAP2, PDS5A, LPAR3, NMBR, MYOF,
PTGS1, SERPINI1, ITGB1, KHDC4, URI1, MNDA, PIK3R4, NFX1, IFNA17, TUBB1, PIGG, MS4A2, MYLIP, CDC16, PPWD1, PIR, RTF2, KLF8, MED17, MAN2A1, SPG21, NECAP2, THAP9-AS1, ZNF638, HLA-C,
EDRF1, COPB2, TBCA, POT1, POLR1HASP, GTF3C3, SP100, NEDD4, UBE2V1, FCHSD2, MSH2, LMAN1, HSPA1A, TCERG1, SKIC3, ICMT, TBC1D12, SERTAD2, DLG1, IFNA7, ARPC2, SECISBP2, SCFD1, FCGRT, SPTLC2,
CHST1, TRMT11, SPTLC1, NPR2, HDAC2, PTPRC, RFC1, ANXA4, RET, HLA-B, GNAQ, SEC14L5, ZNF835, PLAA, MAPK14, UTP25, C2orf68, TLR3, RTP4, YWHAH, PDE6B, HEXIM1, HLA-F, SPRY1, PHF3,
PSMD1, PTTG1IP, SMARCAL1, NUP205, VCAM1, TJP2, CDC123, TTN, CASK, B3GNT2, UVRAG, DNAJC9, EPRS1, FN3KRP, CREG1, LTA4H, BEX4, GOLGA5, JAK1, NPY1R, IK, PSMB9, SCGB1D1, SENP6, JCAD,
MTX2, IQCB1, FLOT1, RBM19, PRODH, CLEC2B, SF3B1, SIPA1L1, UNC93A, KIF5B, RUFY1, SUPT20H, ADD3, C9orf78, LINC00115, PABPC1, ZNF395, GMCL1, RCOR1, KCNN3, RIOK2, RAB11A, SH3GLB1, PIBF1, OR2S2,
FAM20B, RPS6KA5, SLC20A2, H2BC9, DR1, SOX11, ZC3H13, MAG, ERCC6L, GCLM, PGF, DRC11, ITM2C, B2M, SH3BP4, RSRP1, ANKS1B, RNF114, PTENP1, EXOC2, SRPK1, MTM1, GPR88, MAP3K7, SEM1,
PDE4DIP, NUCLEOLIN, IFIH1, ARHGAP24, CUL4A, NSD2, ZNF516, GDF5, CD69, NEK9, HLA-DQB2, CHMP2A, ARMCX2, SORBS2, UNC5B, MFN1, ABCD4, CAB39, ZNF175, SLTM, PUM3, EGLN1, PEX1, METAP2, SPATS2L,
PTPRN2, SKAP1, NDUFA10, DNAI4, RSU1, SCGB1D2, IDI2-AS1, CDC50A, HOXB2, ERLIN1, TBXT, CDK7, ZNF22, SYF2, RGS9, GOLGA4, HTN1, EYA3, IFNA10, CLEC1B, BTG2-DT, IL4R, ZNF814, PTER, VAMP3

Set: BRD-K65086352
